Gene list: CPC010 A375 6H-BRD-U86222656-10.0
Species: Homo sapiens
Database: Enrichr library LINCS L1000 Chem Pert
Set type: genes differentially expressed after treatment with a drug or compound
Resource: https://clue.io/

Up-regulated or higher (53):
- ADCYAP1 (adenylate cyclase activating polypeptide 1)
- ADH5 (alcohol dehydrogenase 5 (class III), chi polypeptide)
- AFF1 (ALF transcription elongation factor 1)
- ARHGAP33 (Rho GTPase activating protein 33)
- ARHGEF6 (Rac/Cdc42 guanine nucleotide exchange factor 6)
- B9D2 (B9 domain containing 2)
- BIRC2 (baculoviral IAP repeat containing 2)
- CCDC91 (coiled-coil domain containing 91)
- CD44 (CD44 molecule (IN blood group))
- CLEC16A (C-type lectin domain containing 16A)
- CRY2 (cryptochrome circadian regulator 2)
- DCAF11 (DDB1 and CUL4 associated factor 11)
- DDX19A (DEAD-box helicase 19A)
- DECR2 (2,4-dienoyl-CoA reductase 2)
- DGCR11 (DiGeorge syndrome critical region gene 11)
- DICER1 (dicer 1, ribonuclease III)
- DLEC1 (DLEC1 cilia and flagella associated protein)
- DTL (denticleless E3 ubiquitin protein ligase adapter)
- EDA (ectodysplasin A)
- EPS15 (epidermal growth factor receptor pathway substrate 15)
- GHR (growth hormone receptor)
- GOLGB1 (golgin B1)
- GRN (granulin precursor)
- GTF2H3 (general transcription factor IIH subunit 3)
- HIGD1B (HIG1 hypoxia inducible domain family member 1B)
- HNF4G (hepatocyte nuclear factor 4 gamma)
- HOMER2 (homer scaffold protein 2)
- HSPH1 (heat shock protein family H (Hsp110) member 1)
- IFI44L (interferon induced protein 44 like)
- IL27RA (interleukin 27 receptor subunit alpha)
- IL6ST (interleukin 6 cytokine family signal transducer)
- JUN (Jun proto-oncogene, AP-1 transcription factor subunit)
- KAT7 (lysine acetyltransferase 7)
- KHDRBS3 (KH RNA binding domain containing, signal transduction associated 3)
- KIF18B (kinesin family member 18B)
- LAP3 (leucine aminopeptidase 3)
- MTMR7 (myotubularin related protein 7)
- NOTCH1 (notch receptor 1)
- NPM1 (nucleophosmin 1)
- PHKB (phosphorylase kinase regulatory subunit beta)
- PIH1D1 (PIH1 domain containing 1)
- PPCDC (phosphopantothenoylcysteine decarboxylase)
- PPFIBP2 (PPFIB scaffold protein 2)
- PPIA (peptidylprolyl isomerase A)
- PROM1 (prominin 1)
- PRY (PTPN13 like Y-linked)
- PTK2B (protein tyrosine kinase 2 beta)
- RENBP (renin binding protein)
- RRN3 (RNA polymerase I transcription factor RRN3)
- TBC1D1 (TBC1 domain family member 1)
- UBR5 (ubiquitin protein ligase E3 component n-recognin 5)
- UTP14A (UTP14A small subunit processome component)
- ZNF586 (zinc finger protein 586)

Down-regulated or lower (34):
AICDA, APPBP2, ARHGAP33, ARID3B, ARMH3, ATXN7L1, BHLHE40, BID, BTG3, CACNB1, CASP3, CBX8, CCHCR1, CTSE, DLD, EGFR, FLOT1, FOXA2, HBB, IFNA14, INPP1, KIF14, LPGAT1, LYRM1, NDUFS3,
NPRL3, NRXN2, PEBP1, POP4, RFX5, RPL23AP7, SOX11, STMN1, TMCO1
